Organism: Homo sapiens
Source: Harmonizome dataset LINCS L1000 CMAP Chemical Perturbation Consensus Signatures
Set type: small molecule perturbation
Association: gene-small molecule associations by differential expression of gene following small molecule perturbation
Measurement: gene expression by L1000 assay

Increased expression (189):
GUCY1A1, RFPL2, ASMTL, PLIN2, PRSS23, CDCP1, IL2RG, GALNT14, SEMA3F, BEAN1, CHST15, GATA2, CES3, PI15, STC1, SAP18, ALK, CDH1, GPER1, ARL4C, CTNNBL1, KMO, P2RX5, CYP2J2, OAS2,
C2CD2, LRPAP1, DUS1L, FYCO1, ADGRF5, HLA-A, KIR3DL3, RAB36, SNRPD3, ZNF593, MX1, MS4A1, KIAA0930, SLCO2A1, CD37, ZNF385D, ZBED2, MIPEP, SLC6A12, SAMM50, SH3BP4, CDH3, OPHN1, IL2RB, TMCC1,
FOXK2, GALNT3, AEBP1, REC8, INPP4B, PTPRK, LY6E, APOBEC3G, SLC1A6, FLT1, RFPL3, HLA-F, ZC3H4, PORCN, HSPH1, FRZB, UBAP2, HSPA6, PLXDC1, POPDC2, PGAP4, GRK4, PTPRT, PRF1, ITGB1,
DDX60, ITPR3, DNAI4, FGF13, FXYD5, SEPTIN4, FJX1, PLAT, ZNF365, RHBDF2, SDC1, NT5E, FKBP4, HERC6, NUDC, PRPF8, ARHGAP29, CELSR1, PNOC, EGLN3, GRK3, SLC7A1, CDC42BPA, PRR5, CLMN,
SKAP1, ISG20, UBR4, HS3ST2, ENTREP1, USB1, EREG, RAB5B, TMEM40, ZNF395, AZGP1, CSNK2A2, LRPPRC, UBE2O, KCNA3, AP3B2, TMEM204, SPTLC3, SRM, TNFSF8, LDOC1, ZNF506, SLC2A9, NLRP1, SMPD2,
KIR2DL4, HPN, ZMYND8, TEX11, PLAAT4, TRIB3, PDE4A, PRKAG2, GATA3, DCAF4, LPXN, HIP1R, OSBPL10, BIN2, GAL3ST1, PARD3, AXL, PSG2, BECN1, SLC22A5, TMEM140, SMAGP, ARHGEF28, CD96, KCNJ5,
FRY, HK1, LINC01278, PHKA2, OR12D2, CAPN6, MLEC, ADGRG1, LYN, ANXA2, KCNAB2, ECHDC3, SPON2, MTCL1, IKZF3, CELF1, RARS1, RGS12, MYO10, GNLY, GNB1L, TMEM94, TMEM131, TBC1D8, NTRK3,
TSGA10, RIPK4, EVC, OAS3, INPP5D, SPDEF, SHANK2, LINC00474, NT5DC3, CSPG4, POLRMT, USP34, CA5B, RRP1B

Decreased expression (251):
PTPN2, VEZF1, RNF138, SLC25A21, TBCCD1, DCLRE1B, YEATS4, MEX3C, PKN2, ZBTB14, EXOSC9, PSRC1, PAPPA, RAB5A, INSM1, PUS3, MBIP, KIFBP, TBCC, TRMT5, VAPA, IMPA1, B9D2, H2BC11, CRBN,
CLASRP, GLMN, GOSR1, PRPSAP2, DNAJC24, NCAPG2, KANSL2, TGDS, OR3A2, VBP1, CDKN2C, SLC10A3, FAAP24, PCDHB11, VPS4B, ZBTB7C, PCDHB13, PTPN21, ENPP2, PCDHB12, ARHGAP11A, FPGT, THOC1, WDCP, CDC25C,
TMEM267, NUP54, TMEM59, OPA3, CA11, PCDHB6, ETAA1, KIAA0586, DPY19L1P1, TAB2, KCNG2, ATP5PB, TIA1, FPGS, PRPF38B, CEP135, PLK4, METTL18, ASH2L, ATXN7L3B, CDC50A, GFI1, ICOS, CYP20A1, PAIP1,
PNMA1, MOB1A, NRAS, FAM32A, SLC30A10, BCAS2, BRSK2, ADAM12, REM1, SIAH1, NEK7, KLHL7, HNF4A, MSL1, PCDHA9, KIF18A, BUB3, STXBP3, PRKAG1, SDHC, CIRBP, HIF1A, E2F8, USF2, EXOG,
PSMG1, ZC3H14, TINF2, SEPTIN7, DEK, ANKRD49, SRSF5, THAP1, FBXO5, CMTM6, KIF23, GMFB, METTL4, SMAD4, SPC25, CNOT8, RWDD3, PRPS1, COX7A2, ZZZ3, CDYL, KBTBD2, CLDN1, GREM2, TWF1,
ZBTB1, TUBGCP5, ABITRAM, BCOR, FZD8, ZBED8, KIFC1, LSM1, U2AF1, DARS2, MPHOSPH10, CHD9, SNAPC1, CEP76, MYNN, ZFPL1, NDC80, ZNF302, CEP97, DCPS, MAPK6, WRN, NDUFB5, LIPT1, SLC25A40,
DBR1, WDR82, C6orf62, HMGB2, SLC25A24, RASSF8, RBM7, MRS2, BCL2L11, CCNE2, DONSON, TAS2R10, ASTE1, BST1, SDC2, CDCA8, KYAT3, FGF22, PPP1R12A, LAMTOR3, NCAPG, STIL, CAPZA2, RBM48, CENPN,
PHF3, SGCB, TRIM23, CEBPD, DBF4, LMBRD1, ZNF770, CMKLR1, GINS3, CHEK1, GPR37L1, COXFA4, ARNT, KBTBD4, THAP9, FIP1L1, SHOC2, MED6, PAX9, CYRIB, FBRS, ASIC4, POU3F4, LSM14B, GYPB,
FUS, AHI1, DSPP, TTC33, SDF2, ALDH6A1, RBL1, FUBP1, CLSPN, HERC2P3, ZNF672, PHACTR2, ARPC5, RAB2A, UBE2D3, AKTIP, ZCCHC10, NKX6-1, RBBP7, TMEM168, ABCG5, RNF7, HMGN2, CENPC, KLHL27,
ZSCAN2, ZNF768, INKA2, TAF11, SMARCE1, CENPE, NAPG, CDKN1B, CLDN5, GMNN, PCDHA2, ATP5F1A, ANKRD53, PMF1, CREB1, FIRRM, PRORP, ABI1, FAM149B1, PSMC3IP, FOXE1, MED21, FBXO9, HP, EPO,
MAN1A2

Gene list: BRD-K53241408
